Gene list: BRD-K37687095_AZD-8330_MCF10A_24_h_0.04_um
Species: Homo sapiens
Database: Harmonizome dataset LINCS L1000 CMAP Signatures of Differentially Expressed Genes for Small Molecules
Set type: small molecule perturbation
Association: gene-small molecule associations by differential expression of gene following small molecule perturbation
Measurement: gene expression by L1000 assay

Increased expression (160):
RARRES2, MYH11, H2BC12, SELENBP1, SERPINF1, MAN1A1, COL3A1, DCN, SOD2, KRT4, CYBB, GPX2, ENTPD1, ISG15, ZNF91, ASPN, HCAR3, COBLL1, PIK3R1, CFB, MARCHF2, NPIPB3, GPNMB, H2AC6, ACKR3,
PPL, GJA1, SULF1, METRN, CAPN1, CLU, PDCD4, IFITM1, SPINT1, GM2A, CFD, FEZ1, UST, TRIM29, RAB25, APOD, LMOD1, SLC6A8, ABHD4, RASSF2, GSN, CA12, IRF9, FHL1, FBLN1,
MUC1, STC1, BLNK, BBX, RGS1, EPS8L2, RPS4Y1, BTG1, CDC50B, FXYD3, SULT1A1, IGFBP3, SLC16A2, PVALB, CARMIL1, CFLAR, SCGB1A1, ZNF264, PLAAT4, S100A4, LCN2, RHOQ, GPM6B, SOX4, H2BC5,
RETREG1, CYP4B1, NAV2, SYBU, LTBP1, WDR45, NEBL, KRT15, HBB, NRCAM, SYNE2, ADIRF, ADM, MME, TMPRSS3, GUSBP3, PDLIM1, AKR1C2, MYL9, DSP, TTC39A, CRYAB, NUPR1, SH3YL1, C1orf54,
SERPINA3, ELF3, MAN1C1, MFAP5, GOLGA8A, C1R, CNN1, ATP2B4, VTCN1, CSRP2, HOOK2, EXPH5, PIK3C2B, EFNA1, PTN, YPEL5, MAOA, NDRG1, TRIM16, CSTA, EFEMP1, RARRES1, TRIM22, GATA3, LGALS3,
HSPB8, SCPEP1, GLUL, AOX1, RPL31, IGFBP5, MXI1, LGALS3BP, GAA, SLC67A1, MXRA5, FILIP1L, MAF, C1QB, COL1A1, ACTG2, TMT1A, RASGRP1, IFI27, ZNF652, TNS1, SPATA20, HILPDA, KLHL24, C1S,
FCGBP, 1060P11.3, SCNN1A, STAT3, TSC22D3, ZBTB16, KRT19, BBS1, CRYBG1, F13A1

Decreased expression (158):
CDK1 TMPO TTK PRSS2 CKS1B HMGA2 FOSL1 CCNA2 ABCE1 ITGB5 KIF18B RFC4 NCAPG SERPINE2 RACGAP1 THBS1 CDC6 CENPN HSPD1 UAP1 CDC45 BZW1 KIF20A DEPDC1 TMEM97
DCK TPX2 MAPKAPK3 NEIL3 PSPH AZGP1 RAC2 CXCL8 NRGN PCLAF DUSP4 KIF11 ATAD2 CDC20 RAD51AP1 PTX3 HJURP PCNA ANPEP FANCG POLE2 FOXM1 CDCA3 PNP SRM
HMGB2 KIF14 CENPU PRC1 CSE1L ASPM GAL TRIP13 PSAT1 DNAJC9 SNRPB DTL U2AF1 MCM6 TACC3 CCNF EZH2 DLGAP5 LBR DBF4 NAV3 BIRC5 CKS2 PLAUR MAP4K4
RRM2 NT5E APOBEC3B CDC25A MYBL2 CCN1 MCM10 TUBB4B CHEK2 CEP55 RFC3 NDC80 NEK2 ECT2 YKT6 TM4SF1 CDCA4 SMC4 TIPIN MCM7 AURKA LMNB1 MAD2L1 ILF2 BUB1
HMMR RFC5 TOP2A ANP32E LIG1 H4C3 FANCI PHLDA2 COTL1 GINS2 MCM4 MCM2 PHLDA1 STEAP1 STMN1 RFC2 EREG MCM3 UBE2C DKK1 CDKN3 MELK HMGA1 PARP2 ZWINT
GTSE1 VRK1 SPDL1 PHGDH SHCBP1 NBL1 NPM3 PBK DUSP6 HBEGF CDKN2C SPC25 CCND1 RRM1 SPRY2 UBE2S IER3 DONSON MCM5 CCNB2 CENPA EXOSC9 NPY EIF4EBP1 ASF1B
HAT1 HSPA8 PLK1 USP1 FEN1 RANBP1 GINS1 TYMS
